Gene set: CPC013 ASC 24H-BRD-K48204702-10.0
Species: Homo sapiens
Database: Enrichr library LINCS L1000 Chem Pert
Set type: genes differentially expressed after treatment with a drug or compound
Resource: https://clue.io/

Up-regulated or higher (18):
ALDH3B1, AP1M2, ARID4B, CCHCR1, CUL9, CYCS, DYNC1LI2, EXT1, KBTBD11, KDM6A, LMX1B, NENF, OGT, OR7C1, PTMA, USP7, UTP25, ZNF365

Down-regulated or lower (26):
- ZMIZ1 (zinc finger MIZ-type containing 1)
- G3BP1 (G3BP stress granule assembly factor 1)
- CIB2 (calcium and integrin binding family member 2)
- PNLIPRP1 (pancreatic lipase related protein 1)
- PLEKHH3 (pleckstrin homology, MyTH4 and FERM domain containing H3)
- ABHD5 (abhydrolase domain containing 5, lysophosphatidic acid acyltransferase)
- TSEN2 (tRNA splicing endonuclease subunit 2)
- AP1S2 (adaptor related protein complex 1 subunit sigma 2)
- EI24 (EI24 autophagy associated transmembrane protein)
- FUBP1 (far upstream element binding protein 1)
- ABCA6 (ATP binding cassette subfamily A member 6)
- DLEC1 (DLEC1 cilia and flagella associated protein)
- BCS1L (BCS1 ubiquinol-cytochrome c reductase complex chaperone)
- DPF2 (double PHD fingers 2)
- AAK1 (AP2 associated kinase 1)
- BLOC1S1 (biogenesis of lysosomal organelles complex 1 subunit 1)
- DPM3 (dolichyl-phosphate mannosyltransferase subunit 3, regulatory)
- CEP104 (centrosomal protein 104)
- ATP5PO (ATP synthase peripheral stalk subunit OSCP)
- EPHB2 (EPH receptor B2)
- KAZN (kazrin, periplakin interacting protein)
- GOLGB1 (golgin B1)
- CLPP (caseinolytic mitochondrial matrix peptidase proteolytic subunit)
- PPP2R5D (protein phosphatase 2 regulatory subunit B'delta)
- ABCA5 (ATP binding cassette subfamily A member 5)
- HESX1 (HESX homeobox 1)
